Self-Organized Predict Drugs Combat GSE97919 1
Homo sapiens, Enrichr library RNAseq Automatic GEO Signatures Human

Study: GSE97919
Set type: genes differentially expressed between conditions of a GEO RNA-seq study

Up-regulated or higher (250):
IFIT5, BTN3A1, DDIT3, NPIPB6, NFKBIB, DRAM1, IRF1, HELZ2, PHF11, TRIM14, PRKD2, B2M, IFI27, NPIPB11, USP18, NFKBIA, PSME2, PARP10, YAF2, FAM3C2P, ZNFX1, RBCK1, IFIT2, UBA7, PARP12,
APOL2, MTHFD2, FNBP4, TAP1, AKAP17A, SERPING1, SEC24A, MT2A, ZCCHC2, NMI, C4A, MYD88, CEBPB, PPP1R15A, WDR74, CCNL1, CTH, GBP1P1, TRIM56, PARP14, IFI35, IFI44, EIF2B2, CASP7, CMPK2,
LIF, TRIM25, TAPBP, AL109923.1, TRIM5, TUFT1, CHMP5, BLZF1, EPSTI1, SHISA5, IFIT1, CLEC4A, MAFF, NR1D1, APOL1, BRD2, BTN3A3, SAMD9L, MIGA1, ZRSR2P1, CLDN15, UBE2L6, CCL5, TRIM26, MEI1,
COG3, TMEM62, C4orf33, POLR2A, IFI16, DHX58, HERPUD1, CTD-2192J16.17, ICAM1, GADD45G, XBP1, EMC9, RIGI, VSIG10L, IFIH1, SRGAP2D, PRKCG, SMN1, SUPV3L1, POMZP3, AURKC, STAT2, UBQLNL, TOPORS, OGFR,
LGALS9, LVRN, BST2, BTN3A2, ATF3, ADAR, HLA-B, ZNF844, CXCL10, RP11-106M3.2, CCDC66, EIF2AK2, CD47, CREBRF, SRGAP2C, RBFOX3, SECTM1, HLA-F, TRIM21, STAT1, IRF2, RP11-343C2.9, NAMPTP1, CARINH, PML,
RNF31, PXDC1, LGALS3BP, TYW1B, ULBP1, ZFP36, TSPYL2, CHAC1, AC093838.4, EIF2AK3, KLF15, JSRP1, TUBA8, XAF1, ZC3HAV1, PER2, ISG15, PATL1, NPIPP1, MORC3, PRRG1, NUP42, SLC7A5, LYG1, FMR1,
FNIP1, CRTC2, IER3, ZNF595, TTC39B, MYSM1, RP11-392A14.9, PLSCR1, RCOR3, RNF213, PARP9, ALDH1L2, PLEKHA4, DBP, ZRSR2, NPIPB15, PSME1, PPM1K, HERC5, RP9, RP11-611O2.3, HYOU1, ADM2, IFI6, RPL9P7,
CBX4, SP100, TRIM22, MX2, HERC6, TNFAIP3, ERAP1, XXBAC-BPG246D15.9, SPSB1, PSMB9, TVP23A, KLF10, RSAD2, PATL2, GBP3, TRIM69, DDX60, PMEPA1, DTX3L, SHFL, PSMB8, DMTF1, CACNG7, SCLT1, IFITM2,
HELB, IFI44L, ERAP2, TLR3, TAPBPL, GNGT1, GBP5, BATF2, CCDC174, RTP5, SLC7A11, APOL6, SARS1, UNC93B1, IFITM1, DNAJC2, ZBTB2, ZNF77, IFNB1, ARID5A, HLA-C, PMAIP1, ADCY7, HLA-E, METTL22,
GPR180, LY6E, DDX60L, YARS1, TLDC2, GBP1, PNPT1, LAP3, IFITM3, PCK2, FOS, FCHO1, SOCS1, GNB4, GDF15, PALM2AKAP2, TAP2, PCDHAC2, XRN1, IRF7, IRF9, MOB3C, SP110, ZNF385C, GRINA

Down-regulated or lower (250):
ABCB1, ABHD15, ABTB3, ACAA2, ACO1, ACTG1, ACY1, ADAMTS17, AHCY, AIFM3, AKR7A2, ALDH6A1, APOO, ARSB, ATP5F1A, B3GNT5, BCKDHB, BDH2, BLNK, BMF, BORCS7, BRIP1, BTBD17, C19orf48P, C7orf33,
CA2, CACNA2D4, CADPS2, CANT1, CAPS2, CBX2, CCDC141, CDC25A, CDCA5, CDCA7, CDHR1, CDK1, CDK14, CDO1, CENPN, CENPO, CENPW, CFAP70, CHST14, CHST2, CLDN19, CLDN5, COL12A1, COL4A5, COL4A6,
CPXM2, CSF2RA, CST3, CTPS1, DARS2, DCXR, DECR1, DGKB, DHFR, DMRT3, DMRTA2, DNAAF5, DTL, DYNC2I2, E2F1, E2F8, ECEL1, ECI1, EEF1A1, EEF1A1P14, EEF1A1P17, EEF1A1P19, EEF1GP1, ELL3, ELOCP33,
EMILIN3, EPHX2, ERMN, ERMP1, EXO1, EYA4, FAM20A, FAM89A, FANCC, FANCI, FBXO43, FEN1, FOCAD, FOXRED2, FUCA2, FYB2, FZD1, GABRG1, GALNT12, GALNT18, GALNT5, GASK1A, GCSH, GGCT, GINS2,
GINS4, GNS, GPER1, GRIK1, GRM8, GSN, GSTP1, GYG1, HADH, HADHA, HDC, HEATR5A, HIBCH, HMGN2, HNRNPA1L3, HS6ST3, HSBP1, HSD17B4, HSDL2, HSPA8P1, HTRA1, ICMT, KCNJ13, KEAP1, LARGE2,
LDHB, LGI1, LHFPL2, LIG1, LMX1A, LRRC75A, LRRN2, MAD2L1, MAN2B1, MCM2, MCM3, MCM4, MCM5, MCM6, MCUB, METRN, METRNL, MFRP, MICOS10-NBL1, MIS18A, MLH1, MPND, MRPS6, MSRB1, MSRB3,
MTHFD1, MTRNR2L11, MYBL2, MYL6, MYO5C, NCAPD3, NCAPG2, NDC1, NDNF, NPC2, NR2F6, NT5DC1, NUP210, PALS1, PARVA, PBXIP1, PCLAF, PCNA, PFN2, PIMREG, PKMYT1, PLD5, PLIN3, PLS3, POLA1,
POLR2L, PPA2, PPCDC, PPIF, PPP1CC, PRDX3, PRND, PROM1, PRPS1, PRTG, PSAP, PTCHD1, PTPRB, PXMP2, RACGAP1, RBBP7, RD3, RNASEH2A, RP1-152L7.5, RPA1, RPL3, RPLP0, RPLP1, RPS10, RPS14,
RPS27A, RPS28, RPSA, RRM1, RRM2, RSPO2, SACK1D, SAPCD2, SDSL, SLC16A10, SLC17A8, SLC20A2, SLC25A3, SLC25A5, SLC25A5P1, SLC4A2, SLC5A3, SLC66A3, SLC9D1, SLITRK6, SNRPE, SNX17, SORCS2, SPTLC3, SSTR3,
STK39, STRADB, TBCD, TCF19, TCTN3, TEX15, TMEM106C, TMEM141, TMEM98, TMSB4X, TMT1A, TRIM67, TTLL6, TYMS, UBE2E3, UHRF1, UNC5D, WEE1, WFIKKN2, WLS, WNT5A, WNT5B, WNT8B, ZNF367, ZWINT
